Organism: Homo sapiens
Source: Enrichr library LINCS L1000 Chem Pert
Set type: genes differentially expressed after treatment with a drug or compound
Resource: https://clue.io/

Up-regulated or higher (129):
- GRK5 (G protein-coupled receptor kinase 5)
- SOX9 (SRY-box transcription factor 9)
- DUSP10 (dual specificity phosphatase 10)
- SLC2A3 (solute carrier family 2 member 3)
- WASF1 (WASP family member 1)
- MGST3 (microsomal glutathione S-transferase 3)
- RHOB (ras homolog family member B)
- RPP38 (ribonuclease P/MRP subunit p38)
- PRSS23 (serine protease 23)
- PCOLCE2 (procollagen C-endopeptidase enhancer 2)
- C2CD5 (C2 calcium dependent domain containing 5)
- AKR1C1 (aldo-keto reductase family 1 member C1)
- LARP6 (La ribonucleoprotein 6, translational regulator)
- CAV1 (caveolin 1)
- MIR22HG (MIR22 host gene)
- CASP7 (caspase 7)
- PKP2 (plakophilin 2)
- GSN (gelsolin)
- MAN1A1 (mannosidase alpha class 1A member 1)
- FBLN1 (fibulin 1)
- VEGFC (vascular endothelial growth factor C)
- HGF (hepatocyte growth factor)
- CYP26B1 (cytochrome P450 family 26 subfamily B member 1)
- HSPB8 (heat shock protein family B (small) member 8)
- MYO10 (myosin X)
- PTPRG (protein tyrosine phosphatase receptor type G)
- KLF4 (KLF transcription factor 4)
- RAB29 (RAB29, member RAS oncogene family)
- FOLR1 (folate receptor alpha)
- RAC2 (Rac family small GTPase 2)
- LAMC1 (laminin subunit gamma 1)
- COL4A1 (collagen type IV alpha 1 chain)
- BHLHE40 (basic helix-loop-helix family member e40)
- CCNG2 (cyclin G2)
- AREG (amphiregulin)
- GUCY1A1 (guanylate cyclase 1 soluble subunit alpha 1)
- PGF (placental growth factor)
- G0S2 (G0/G1 switch 2)
- LGALS4 (galectin 4)
- CCDC92 (coiled-coil domain containing 92)
- DPYSL2 (dihydropyrimidinase like 2)
- PRKAR2B (protein kinase cAMP-dependent type II regulatory subunit beta)
- GATA6 (GATA binding protein 6)
- PROM1 (prominin 1)
- IL6 (interleukin 6)
- LTBP1 (latent transforming growth factor beta binding protein 1)
- SLC1A1 (solute carrier family 1 member 1)
- PPP3CA (protein phosphatase 3 catalytic subunit alpha)
- CRISPLD2 (cysteine rich secretory protein LCCL domain containing 2)
- JARID2 (jumonji and AT-rich interaction domain containing 2)
- GYG2 (glycogenin 2)
- CREB1 (cAMP responsive element binding protein 1)
- GEM (GTP binding protein overexpressed in skeletal muscle)
- FN1 (fibronectin 1)
- RBM47 (RNA binding motif protein 47)
- IFI6 (interferon alpha inducible protein 6)
- SYNGR3 (synaptogyrin 3)
- CDC42 (cell division cycle 42)
- FRZB (frizzled related protein)
- PXDN (peroxidasin)
- L1CAM (L1 cell adhesion molecule)
- STXBP1 (syntaxin binding protein 1)
- CXCL5 (C-X-C motif chemokine ligand 5)
- IFITM1 (interferon induced transmembrane protein 1)
- ELK3 (ETS transcription factor ELK3)
- IER3 (immediate early response 3)
- KRT8 (keratin 8)
- CD24 (CD24 molecule)
- SQOR (sulfide quinone oxidoreductase)
- MMD (monocyte to macrophage differentiation associated)
- IL13RA2 (interleukin 13 receptor subunit alpha 2)
- IL1B (interleukin 1 beta)
- DUSP5 (dual specificity phosphatase 5)
- PLIN2 (perilipin 2)
- COL15A1 (collagen type XV alpha 1 chain)
- PFKFB3 (6-phosphofructo-2-kinase/fructose-2,6-biphosphatase 3)
- TNC (tenascin C)
- FUT8 (fucosyltransferase 8)
- MCAM (melanoma cell adhesion molecule)
- PRSS3 (serine protease 3)
- S100A10 (S100 calcium binding protein A10)
- ANXA2P2 (annexin A2 pseudogene 2)
- KLF10 (KLF transcription factor 10)
- ARL6IP5 (ARF like GTPase 6 interacting protein 5)
- PTHLH (parathyroid hormone like hormone)
- IL1A (interleukin 1 alpha)
- MAP1B (microtubule associated protein 1B)
- RBP4 (retinol binding protein 4)
- ME1 (malic enzyme 1)
- IFI27 (interferon alpha inducible protein 27)
- IGFBP3 (insulin like growth factor binding protein 3)
- STC1 (stanniocalcin 1)
- STMN2 (stathmin 2)
- MTSS1 (MTSS I-BAR domain containing 1)
- DDIT4 (DNA damage inducible transcript 4)
- CCL20 (C-C motif chemokine ligand 20)
- MMP1 (matrix metallopeptidase 1)
- ISG15 (ISG15 ubiquitin like modifier)
- MMP3 (matrix metallopeptidase 3)
- SERPINB1 (serpin family B member 1)
- LIPG (lipase G, endothelial type)
- CXCL8 (C-X-C motif chemokine ligand 8)
- FHL1 (four and a half LIM domains 1)
- REEP1 (receptor accessory protein 1)
- CSRP1 (cysteine and glycine rich protein 1)
- MYO1B (myosin IB)
- CLGN (calmegin)
- BST2 (bone marrow stromal cell antigen 2)
- PHLDA1 (pleckstrin homology like domain family A member 1)
- NDRG1 (N-myc downstream regulated 1)
- TSPAN13 (tetraspanin 13)
- PLAAT3 (phospholipase A and acyltransferase 3)
- RYBP (RING1 and YY1 binding protein)
- RAPGEF2 (Rap guanine nucleotide exchange factor 2)
- HK2 (hexokinase 2)
- RIMS3 (regulating synaptic membrane exocytosis 3)
- ACKR3 (atypical chemokine receptor 3)
- SHC1 (SHC adaptor protein 1)
- HMOX1 (heme oxygenase 1)
- FZD5 (frizzled class receptor 5)
- AHR (aryl hydrocarbon receptor)
- BAG3 (BAG cochaperone 3)
- SERPINE1 (serpin family E member 1)
- NCK2 (NCK adaptor protein 2)
- HES1 (hes family bHLH transcription factor 1)
- ENPP2 (ectonucleotide pyrophosphatase/phosphodiesterase 2)
- RRAD (RRAD, Ras related glycolysis inhibitor and calcium channel regulator)
- CDKN1A (cyclin dependent kinase inhibitor 1A)
- ALDH1A3 (aldehyde dehydrogenase 1 family member A3)

Down-regulated or lower (59):
- ADI1 (acireductone dioxygenase 1)
- CYP24A1 (cytochrome P450 family 24 subfamily A member 1)
- CST6 (cystatin E/M)
- TM9SF3 (transmembrane 9 superfamily member 3)
- HNRNPA3 (heterogeneous nuclear ribonucleoprotein A3)
- RFC2 (replication factor C subunit 2)
- MSMB (microseminoprotein beta)
- PLAGL1 (PLAG1 like zinc finger 1)
- MSLN (mesothelin)
- VGLL4 (vestigial like family member 4)
- GATAD1 (GATA zinc finger domain containing 1)
- ZBTB20 (zinc finger and BTB domain containing 20)
- ITPKB (inositol-trisphosphate 3-kinase B)
- CRELD2 (CRELD disulfide isomerase 2)
- RAPGEFL1 (Rap guanine nucleotide exchange factor like 1)
- PLPBP (pyridoxal phosphate binding protein)
- TMX2 (thioredoxin related transmembrane protein 2)
- MEIS2 (Meis homeobox 2)
- KRT5 (keratin 5)
- LTF (lactotransferrin)
- FGFR3 (fibroblast growth factor receptor 3)
- ALCAM (activated leukocyte cell adhesion molecule)
- YME1L1 (YME1 like 1 ATPase)
- SLC4A4 (solute carrier family 4 member 4)
- KIF14 (kinesin family member 14)
- MUC5B (mucin 5B, oligomeric mucus/gel-forming)
- AUTS2 (activator of transcription and developmental regulator AUTS2)
- ESR1 (estrogen receptor 1)
- CLDN10 (claudin 10)
- TLCD3A (TLC domain containing 3A)
- CXCL14 (C-X-C motif chemokine ligand 14)
- MAFF (MAF bZIP transcription factor F)
- HOXA10 (homeobox A10)
- SFTPA2 (surfactant protein A2)
- TSPYL5 (TSPY like 5)
- NR2F2 (nuclear receptor subfamily 2 group F member 2)
- GTPBP8 (GTP binding protein 8)
- JADE2 (jade family PHD finger 2)
- DKK1 (dickkopf Wnt signaling pathway inhibitor 1)
- HOPX (HOP homeobox)
- SFRP1 (secreted frizzled related protein 1)
- SLC35D1 (solute carrier family 35 member D1)
- URI1 (URI1 prefoldin like chaperone)
- MBOAT7 (membrane bound acylglycerophosphatidylinositol O-acyltransferase MBOAT7)
- ELOVL2 (ELOVL fatty acid elongase 2)
- PTPRZ1 (protein tyrosine phosphatase receptor type Z1)
- DSP (desmoplakin)
- KRIT1 (KRIT1 ankyrin repeat containing)
- TACSTD2 (tumor associated calcium signal transducer 2)
- MUC16 (mucin 16, cell surface associated)
- KAT6B (lysine acetyltransferase 6B)
- SLC19A1 (solute carrier family 19 member 1)
- KEAP1 (kelch like ECH associated protein 1)
- ALDH5A1 (aldehyde dehydrogenase 5 family member A1)
- CEP55 (centrosomal protein 55)
- PDAP1 (PDGFA associated protein 1)
- COPS7A (COP9 signalosome subunit 7A)
- SFTPB (surfactant protein B)
- KLK11 (kallikrein related peptidase 11)

Gene list: LJP008 PC3 24H-entinostat-1.11
